# LJP007 A549 24H-tanespimycin-10

Organism: Homo sapiens
Source: Enrichr library LINCS L1000 Chem Pert
Set type: genes differentially expressed after treatment with a drug or compound
Resource: https://clue.io/

Up-regulated or higher (31):
- TIMP3 (TIMP metallopeptidase inhibitor 3)
- SFTPB (surfactant protein B)
- SEL1L3 (SEL1L family member 3)
- C1orf54 (chromosome 1 open reading frame 54)
- TMT1A (thiol methyltransferase 1A)
- TUSC3 (tumor suppressor candidate 3)
- CTSO (cathepsin O)
- KIZ (kizuna centrosomal protein)
- CCND2 (cyclin D2)
- ABAT (4-aminobutyrate aminotransferase)
- TSPAN13 (tetraspanin 13)
- KLHDC10 (kelch domain containing 10)
- MAOA (monoamine oxidase A)
- PLPP3 (phospholipid phosphatase 3)
- MYO6 (myosin VI)
- CGA (glycoprotein hormones, alpha polypeptide)
- PDE4DIP (phosphodiesterase 4D interacting protein)
- ORM1 (orosomucoid 1)
- CES1 (carboxylesterase 1)
- AGR2 (anterior gradient 2, protein disulphide isomerase family member)
- MSMO1 (methylsterol monooxygenase 1)
- RRBP1 (ribosome binding protein 1)
- PEG3 (paternally expressed 3)
- KDELR3 (KDEL endoplasmic reticulum protein retention receptor 3)
- PENK (proenkephalin)
- NDRG1 (N-myc downstream regulated 1)
- SSPN (sarcospan)
- CREB3L2 (cAMP responsive element binding protein 3 like 2)
- GPM6B (glycoprotein M6B)
- AURKA (aurora kinase A)
- HPGD (15-hydroxyprostaglandin dehydrogenase)

Down-regulated or lower (20):
CRIP1, TYRP1, CDC25A, TFRC, YWHAB, TFAP2B, TFDP1, CALML5, ALDH2, CCL2, TGFBI, BHLHE40, PRSS3, GINS2, PPP1R14B, EIF5A, HPCAL1, WSB2, POLE2, LMCD1
